Organism: Homo sapiens
Source: Enrichr library HDSigDB Human 2021
Set type: gene signatures collected for Huntington's disease research
Resource: https://www.hdinhd.org/

Genes (92):
- ABHD17A (abhydrolase domain containing 17A, depalmitoylase)
- ARPP19 (cAMP regulated phosphoprotein 19)
- ATP5F1E (ATP synthase F1 subunit epsilon)
- ATP5F1EP2 (ATP synthase F1 subunit epsilon pseudogene 2)
- ATP5MF (ATP synthase membrane subunit f)
- ATP6V0B (ATPase H+ transporting V0 subunit b)
- ATXN7L3B (ataxin 7 like 3B)
- AURKAIP1 (aurora kinase A interacting protein 1)
- BBLN (bublin coiled coil protein)
- BLNK (B cell linker)
- BOLA2 (bolA family member 2)
- BOLA2B (bolA family member 2B)
- BUD31 (BUD31 spliceosome associated protein)
- C1QBP (complement C1q binding protein)
- CCNI (cyclin I)
- CHCHD1 (coiled-coil-helix-coiled-coil-helix domain containing 1)
- CKS1B (CDC28 protein kinase regulatory subunit 1B)
- CLCN3 (Cl-/H+ antiporter 3)
- CLPP (caseinolytic mitochondrial matrix peptidase proteolytic subunit)
- COPS9 (COP9 signalosome subunit 9)
- COX7A2 (cytochrome c oxidase subunit 7A2)
- COX7A2P2 (cytochrome c oxidase subunit 7A2 pseudogene 2)
- CPLX2 (complexin 2)
- DRAM2 (DNA damage regulated autophagy modulator 2)
- EDIL3 (EGF like and discoidin domains 3)
- EFEMP1 (EGF-like fibulin extracellular matrix protein 1)
- EIF3C (eukaryotic translation initiation factor 3 subunit C)
- EIF3CL (eukaryotic translation initiation factor 3 subunit C like)
- ENDOG (endonuclease G)
- FBXO33 (F-box protein 33)
- FBXW2 (F-box and WD repeat domain containing 2)
- FLOT2 (flotillin 2)
- GCA (grancalcin)
- HEXB (hexosaminidase subunit beta)
- HINT1 (histidine triad nucleotide binding protein 1)
- IGHM (immunoglobulin heavy constant mu)
- MALAT1 (metastasis associated lung adenocarcinoma transcript 1)
- MRPL42 (mitochondrial ribosomal protein L42)
- NAA35 (N-alpha-acetyltransferase 35, NatC auxiliary subunit)
- NCBP2AS2 (NCBP2 antisense 2 (head to head))
- NDUFA6 (NADH:ubiquinone oxidoreductase subunit A6)
- NDUFA7 (NADH:ubiquinone oxidoreductase subunit A7)
- NDUFB10 (NADH:ubiquinone oxidoreductase subunit B10)
- NDUFB2 (NADH:ubiquinone oxidoreductase subunit B2)
- NDUFB9 (NADH:ubiquinone oxidoreductase subunit B9)
- NENF (neudesin neurotrophic factor)
- PCP4 (Purkinje cell protein 4)
- PDCD10 (programmed cell death 10)
- PGP (phosphoglycolate phosphatase)
- POP5 (POP5 ribonuclease P/MRP subunit)
- PSMG1 (proteasome assembly chaperone 1)
- RASA1 (RAS p21 protein activator 1)
- REEP5 (receptor accessory protein 5)
- RNF115 (ring finger protein 115)
- RNF227 (ring finger protein 227)
- RPL12 (ribosomal protein L12)
- RPL13 (ribosomal protein L13)
- RPL19 (ribosomal protein L19)
- RPL22 (ribosomal protein L22)
- RPL26 (ribosomal protein L26)
- RPL26L1 (ribosomal protein L26 like 1)
- RPL29 (ribosomal protein L29)
- RPL36 (ribosomal protein L36)
- RPL37 (ribosomal protein L37)
- RPL37A (ribosomal protein L37a)
- RPL37AP8 (ribosomal protein L37a pseudogene 8)
- RPL38 (ribosomal protein L38)
- RPLP0 (ribosomal protein lateral stalk subunit P0)
- RPLP0P6 (ribosomal protein lateral stalk subunit P0 pseudogene 6)
- RPS10 (ribosomal protein S10)
- RPS14 (ribosomal protein S14)
- RPS18 (ribosomal protein S18)
- RPS24 (ribosomal protein S24)
- RPS27L (ribosomal protein S27 like)
- RPSA (ribosomal protein SA)
- RPSA2 (ribosomal protein SA 2)
- SAT1 (spermidine/spermine N1-acetyltransferase 1)
- SEC61G (SEC61 translocon subunit gamma)
- SENP2 (SUMO specific peptidase 2)
- SMC5 (structural maintenance of chromosomes 5)
- SMPDL3A (sphingomyelin phosphodiesterase acid like 3A)
- STMN2 (stathmin 2)
- TM6SF1 (transmembrane 6 superfamily member 1)
- TRA2B (transformer 2 beta homolog)
- TTR (transthyretin)
- UBE2D3 (ubiquitin conjugating enzyme E2 D3)
- UBL3 (ubiquitin like 3)
- UQCC2 (ubiquinol-cytochrome c reductase complex assembly factor 2)
- UQCRQ (ubiquinol-cytochrome c reductase complex III subunit VII)
- VLDLR (very low density lipoprotein receptor)
- VPS28 (VPS28 subunit of ESCRT-I)
- YTHDF2 (YTH N6-methyladenosine RNA binding protein F2)

Set: Genes Up-Regulated In Motor Vs Somato-Sensory Neurons PMID17005859
Study: PMID:17005859
